Gene list: GLDC
Species: Homo sapiens
Database: Harmonizome dataset LINCS L1000 CMAP CRISPR Knockout Consensus Signatures
Description: glycine dehydrogenase (decarboxylating). Degradation of glycine is brought about by the glycine cleavage system, which is composed of four mitochondrial protein components: P protein (a pyridoxal phosphate-dependent glycine decarboxylase), H protein (a lipoic acid-containing protein), T protein (a tetrahydrofolate-requiring enzyme), and L protein (a lipoamide dehydrogenase). The protein encoded by this gene is the P protein, which binds to glycine and enables the methylamine group from glycine to be transferred to the T protein. Defects in this gene are a cause of nonketotic hyperglycinemia (NKH).[provided by RefSeq, Jan 2010] (NCBI Entrez Gene Database, 2731)
Link: https://ncbi.nlm.nih.gov/gene/2731
Set type: gene perturbation
Association: gene-gene associations by differential expression of gene A following perturbation of gene B
Measurement: gene expression by L1000 assay

Increased expression (250):
XIC, TLR4, ACTA1, PCNA, TTN, TAGLN, CEMIP, RCBTB2, MNAT1, SPINK1, DKK1, CYB5A, EEF1A2, TNNC1, MYL1, SULF1, EIF5, GATA6, TNNC2, AKR1C3, ISG15, TBX2, CKM, ENAH, TXNDC9,
MYL2, LYZ, ACTA2, IFI30, DSTN, TNNI2, MYBPC2, THBS1, EREG, PLK2, RB1, TSPAN8, MYL11, MPO, LMCD1, GUSBP3, KLHL41, AKR1C1, CTSD, CD58, ATP8B1, CLPX, NIP7, KRT18, ALCAM,
POPDC3, PLIN2, AKR1C2, BGN, PPP1R3C, TPM2, PHLDA1, CITED2, GASK1B, CTSH, TNNI1, FERMT1, ACSL1, PRR7, MYBPC1, PTPN13, CHEK1, TPM3, LRP4, FLNA, MB, ABHD4, PAWR, ZMAT3, NFATC3,
SWAP70, ATP1A2, SMPX, TTC39A, SLC1A1, CSRP3, DDAH1, GUCY2C, ZKSCAN1, ECM1, CEACAM6, AKR1B10, GPX2, DMXL2, ANKRD1, PLIN3, HMOX1, PLN, NELL1, MYH2, IFIT3, NCF2, SRC, RTN2, JCHAIN,
CYP1A1, HSPA1A, OXA1L, DDX3X, S100A11, AMIGO2, RHOB, MEF2C, SIRT3, CRK, DNAJB4, DHCR7, RSL1D1, THBS2, COQ8A, H1-0, RNF128, TACC1, TNNT1, MED6, CCNB1, NPEPL1, CCNA2, AP1S1, SNX7,
SRSF5, GAB2, TCN1, RAB1A, SNAPC1, MMP2, EIF2S3, ATP2A1, FZD10, KCNK1, NUDT9, LYPD1, TRIM22, CLC, AGRN, PPP3R1, ACP5, TRIM16, NRIP3, HSPB8, CAV2, KDM6A, TFF3, MYOZ2, OLR1,
MYOT, AMOTL2, LY96, RIOK3, VAMP8, PELI1, CILP, HAL, PUDP, PLS3, CDKN1A, RBBP8, PPID, KYNU, HIP1, PYGM, ANXA10, MYOM2, PCLAF, TTPAL, FLRT3, GCLM, SMC1A, VNN1, JPT1,
CPA3, SERPINB8, DNTT, RFC2, NAT1, AOPEP, COL11A1, CRYAB, C3AR1, IRF7, ATP10B, DACH1, KLF6, HNRNPA0, CTSZ, SLC27A2, ZFP36L1, CDH11, YIPF5, ATP2B1, PDLIM5, ITPRID2, SERPINA1, SCNN1A, CKS2,
TUFT1, CD86, DAPK1, CD9, CPB1, SRSF1, SLC23A2, DDX21, PDGFD, CHORDC1, CSGALNACT2, PNO1, BST2, IFI6, CCN2, EXT1, APBB2, STAT1, APH1A, FDXR, ACTB, ELANE, PDGFC, VPREB1, NT5C2,
IFRD1, ZBTB35, ENO3, RBM34, SCARB2, IER5, IL33R, RAB3GAP2, SCGB2A2, AKTIP, DHCR24, TMEM63A, NOTCH2NLA, RBBP5, IARS2, FCN3, CASP2, GINS4, IFI27, SLC7A11, CYB5B, SYNJ2BP, KCTD3, ANXA2, SLC67A1

Decreased expression (249):
RPS4Y1, GNAS, SFRP1, IKZF1, KDM5D, MDK, MAGEA3, AHNAK2, ST6GAL1, TGM2, CHST2, PRAME, GRB7, TSPYL5, PRKAR2B, MFNG, COL15A1, GARS1, PLTP, COL4A6, ASS1, TFPI2, DAXX, SERPINB6, RTN1,
GAL, NMU, CP, NCAM1, MUC16, LTF, FGFR3, EIF1AY, PCP4, VCAM1, GMPR, ITIH5, C3, GRIA2, TMSB15A, GALNT11, H1-2, GPC3, CPQ, SERPINA3, FCGBP, ENO2, CRYL1, CD38, AKR7A2,
AMDHD2, HMGA1, PRKCB, CRABP2, PLBD1, A2M, ELK3, PI3, NPTX1, MFAP5, CSGALNACT1, BEX4, DDX3Y, CBS, SELENOP, MT1F, WWOX, ACKR1, DEPTOR, PLAGL1, SNHG32, CLGN, HOXB2, HCRT, PRKACB,
DEFB1, DNAJB6, NME4, GABRP, TLCD3A, NELL2, WFDC2, PIK3R1, SRPX, ANK2, CDCA4, MT1M, VTCN1, PTDSS1, NID2, HBZ, BCR, NUPR1, RBM38, TMEM158, MFSD12, MAN1C1, AQP3, CHKB, SLC7A1,
LOC283683, ABCC4, ADGRL4, SLC2A1, MEN1, ANKRD10, STOM, NRN1, SPON2, FKBP1B, TMEM176B, MT1E, SLC38A1, RELN, TRAF3, TRAPPC3, ZFP36L2, FRZB, SPON1, AQP1, ACP3, LOX, KRT14, KRT15, CA2,
TRPM4, CCL19, MFHAS1, CYBA, TNC, OGFOD3, SERPINB9, CTSK, TMOD1, ISG20, SPINK5, SEC62, RBL2, PIP4K2A, MEOX1, ODC1, MT1G, LCN2, OGDH, DPEP3, ST18, PDE2A, ATP6V0E2, NBAS, CLIC2,
PGAP3, MLEC, KANK2, SELENBP1, SFN, HPGDS, STC1, KRT6B, CLDN7, SLC26A3, NBL1, CCNE1, TCIM, SCN3A, DPM3, TAPBP, SERPINI1, SERPINF1, LYRM4, MMP9, PXN, DCLK1, BTG3, GUCY1A1, SLC6A8,
AFP, TAL1, EYA2, KRT6A, QPCT, FKBP11, HIC2, DIDO1, CALB1, MEOX2, AMD1, NIBAN1, CD34, CDKN2C, PDLIM4, OLFM4, SERPINE2, LYN, CTNNAL1, HMG20B, BRD4, PIGK, CHGA, TMT1A, LGALS2,
BMERB1, PNKP, FAM149A, EFHC2, PDE9A, OLFM1, CRYM, LRBA, ASAP2, CYB5R3, NCOA2, CCL5, CYBC1, CXADR, MSLN, PRDX4, GAP43, KLK3, GPX7, INA, SPAG4, DHRS11, PLCG2, MGLL, NDUFA3,
SPARCL1, FYB1, IQGAP2, PLA2G2A, TBC1D5, PIK3IP1, GPX3, PENK, NUCB1, YPEL5, MUC4, PTN, GZMK, PTGER3, MT1X, LYPLA1, PCGF2, HOXB7, LGALS9, SINHCAF, PITPNC1, SOD2, MGAT2, OS9
